CPC009 PC3 6H-BRD-K41240505-10.0
Homo sapiens, Enrichr library LINCS L1000 Chem Pert

Set type: genes differentially expressed after treatment with a drug or compound
Resource: https://clue.io/

Up-regulated or higher (7):
ADRA1A, CRYGB, FSD1, GNL3L, IL16, KAT8, PLEKHH3

Down-regulated or lower (6):
- ADCK2 (aarF domain containing kinase 2)
- ASAP3 (ArfGAP with SH3 domain, ankyrin repeat and PH domain 3)
- DHRS2 (dehydrogenase/reductase 2)
- DNAJC9 (DnaJ heat shock protein family (Hsp40) member C9)
- DYRK1B (dual specificity tyrosine phosphorylation regulated kinase 1B)
- IGFBP2 (insulin like growth factor binding protein 2)
